# AB-67-SF89_10uM

Organism: Homo sapiens
Source: Harmonizome dataset NIBR DRUG-seq U2OS MoA Box Gene Expression Profiles
Set type: drug perturbation
Association: gene-drug perturbation associations by differential expression of gene following drug perturbation
Measurement: gene expression by RNA-seq

Dose=10uM (Novartis)

Increased expression (4):
SSR4 RPS15 RPS27 ROMO1
